Organism: Homo sapiens
Source: ChEA3 benchmark signatures
Content: genes that go up after a single transcription factor is knocked out, knocked down or overexpressed (GEO study)

Genes (503):
CTNNB1, PPM1H, DCTN5, EIF1, OSBP, RAB5B, MLEC, EIF4G2, CALM2, MKI67, RPL15, TRPS1, PLS3, NONO, IGF2R, EIF3E, SP1, MT-CYB, MTDH, RCC2, PEG10, EEF1G, TRAM1, WDR26, ANKRD52,
RPL18, PPP1CC, TP53I3, SLC40A1, CALCOCO2, PRPF6, MYBL1, NOMO1, AMFR, WWP1, ATP5PB, IMPDH2, CTTN, ATL3, RPS27A, RAD21, RPL23A, EIF3C, ADAM9, MT-ND1, SLC25A3, ECPAS, TMED10, DDX3X, DLG5,
API5, JPT1, SLC11A2, MBTPS1, RPL7, CLU, ITGB1, PTTG1, SARS2, NHERF1, LARS1, KRT18, GNPDA1, RACK1, CSNK1A1, HSPB8, KPNA2, EEF2, EEIG1, NEMP1, RPL31, RPL10A, HMGN2, APP, GNA13,
SEC61A1, FMN1, PDZK1, ALCAM, CAMSAP2, RPL6, HSP90AA1, RPS15A, AHNAK, AP2B1, NRDC, RNF213, NSF, SOWAHA, RPL9, SON, RNF10, MAPKAP1, LGALS1, ATP5F1B, CFL1, RPL29, MTPN, EIF5, RPSA,
BLTP2, RPS23, ENO1, CTSB, MARS1, UBA52, SHC1, ZHX1, ZFP91, CCNB1, CCNG1, MT-ND2, STRBP, RPS16, GHITM, LAMP1, TCEA1P2, RPLP0, SRPRA, RNASE3, DSP, RPS4X, ZMIZ1, SEPTIN7, PIEZO1,
RPS3A, MYOF, DNAJC13, SPAG5, PLK2, HNRNPU, BPTF, KRT8, TAB2, SUPT6H, VDAC1, WARS1, CCNI, AHSA1, PSAT1, YWHAZ, PLOD2, ASS1, CTNNA1, CTSA, HSPH1, HECTD1, SLC44A1, RPS2, LMO4,
RPS21, FYTTD1, UBC, NACA, CLTC, RPS20, DCAF6, NCOA4, NOMO2, TOP2A, TFRC, LARP1, DENR, U2SURP, PPP2R5C, ILF2, TAOK1, MTOR, UBE2V1, RPL27A, RTN3, SEL1L, BTG1, HSPA9, HYOU1,
ZNF664, LBR, TMBIM6, RPL5, WWC3, HNRNPC, TP53I11, PTGES3, TPD52L2, MTRNR2L12, ATP2A2, MDM2, PGR, HIF1AN, PRDX1, CCT4, ATP6V1B2, IPO7, DIP2B, CHD7, SPTLC2, CAND1, SHMT2, SCARB2, OLFM1,
RPS24, MYH9, HSPB1, H1-0, DVL3, IBTK, TMEM87A, YARS1, EIF2S2, YWHAB, FRS2, EIF3L, WNK1, PTGFRN, SLC3A2, TMT1A, RAB6A, SERP1, ABCA12, CYP1B1, HMGB2, RC3H2, GSTM3, TLN1, IARS2,
TUBB2A, STMN1, FAM120A, ARMC1, RAD23B, RPL23AP42, ATXN2L, ZFR, CRABP2, SUDS3, SBDS, ENAH, MED13L, KIF5B, ANKRD17, RPS13, IARS1, AURKA, BLTP3A, DERA, DDX17, ESYT1, CBX5, PRKDC, RPS14,
DYNC1H1, RPN2, HDGF, CHORDC1, DDX42, AVL9, SLC39A9, GNB4, SPTAN1, HMGN1, TRIM44, RAB11A, TASOR2, RBBP8, SLC6A4, MORF4L2, DAZAP2, RPL7A, SRP9, CORO1C, UBE2D3, ITPK1, PPT1, TMEM245, ERBIN,
FXR1, MEGF9, KIF1C, MYO5C, UGCG, TPR, FZR1, MAP3K1, SQSTM1, P4HB, STC2, RPL14, CENPF, RNASE1, SRRM2, STT3B, AFF4, H3-3B, RPS18, AARS1, CRKL, NUP210, NUPR1, ARF3, EIF3CL,
NOTCH2, SNRNP200, TPT1, UBR5, FTH1, CCT8, CKS2, F11R, GOLGA4, KTN1, TCP1, TNPO1, MT-ND4, RPL35A, SBNO1, PABPC1, PAK2, RPL26, RPL8, CALM3, CNOT1, ARL6IP1, FOXM1, SLC7A5, RPL38,
RAB7A, EPRS1, LIN28A, ASNS, ARHGAP32, CD47, LMNA, ADGRG1, NNT, DDB1, PPP1CB, VPS13D, TARS1, KITLG, RPL41, RPL12, ST13, XPOT, NCOA3, ERMP1, SEPTIN9, SENP5, GNS, TNKS2, KCTD20,
SETD7, PTP4A2, CHCHD2, TMED2, RPS27, MT-ND4L, PCBP2, ARHGAP35, RPL37A, RPS11, EEF1A1, TWF1, ATP13A3, CDC42BPB, B4GALT1, LRPPRC, SYNE2, KDM2A, ESRP1, RALGAPB, CDC27, XPO1, GSE1, SLC6A6, SNX19,
CANX, NEU1, KDM5B, ZDHHC5, CA12, RPL22, RPL17, RPS25, CKAP5, STIP1, RPL37, DSTN, NRBP1, USP9X, RPL3, CCND1, RPL23, NPEPPS, CXCL12, NARS1, RPS19, TXNRD1, HUWE1, MTCL2, NBR1,
SUZ12, EIF2AK2, ACTR2, ZBTB44, MTCH2, ABCF1, GDI2, SEC23A, UBQLN4, RAB14, RPS3, HIPK3, AP2M1, PTPN11, CLIC4, PRRC2C, YAP1, LNPEP, ERLIN2, NUP160, EIF3H, NAP1L1, RPL19, MT-ND5, RPL32,
TAX1BP1, H2AZ1, GREB1, STT3A, STX3, HOMER2, CTSD, DST, SLC25A6, CDC42BPA, GARS1, RAB11FIP4, ARHGEF12, ATF4, HSPD1, PAPOLA, STK38, S100A11, TOMM70, TACC3, ATXN7L3B, NFE2L1, NPM1, CANT1, CSDE1,
HDLBP, EIF4A2, CCT3, SEPHS2, HSPA5, PTEN, BTN3A3, MORF4L1, ANLN, IL6ST, RPL11, UBB, TTC39A, PHGDH, SETD5, EIF4B, CS, CCDC6, XRCC6, RPL4, ARFGEF1, HACD2, RPL13A, UBFD1, FOXA1,
CAPRIN1, UBR4, SET, PDS5A, EIF4G1, PPP6C, CLIP1, UQCRC2, TPM3, NQO1, HSP90AB1, COXFA4, ACTN1, NEK2, EFR3A, DLGAP5, SEC24C, PRKAR1A, TM9SF3, SORL1, PSMD2, EIF2S3, RPS8, XBP1P1, PRPF8,
CCT6A, GNAS, CYCS

Experiment: ZNF253 SIRNA T47D HUMAN GSE79586 RNASEQ UP
